Organism: Mus musculus
Source: Enrichr library Gene Perturbations from GEO
Set type: genes differentially expressed after knockdown, knockout, mutation or overexpression of the named gene
Resource: http://www.ncbi.nlm.nih.gov/geo/

Up-regulated or higher (278):
Gpr35, AU021895, Ypel4, Sbsn, Tmem35b, Iba57, Grb7, Ly96, Irak2, 9030420N05Rik, Abhd4, Ramp3, B230117O15Rik, Pex12, Cpa2, Flt3l, P4htm, Nfe2, Tmem106a, Galnt9, Supt4a, Cd180, Paqr3, Milr1, Hgsnat,
Dhrs13, B130052P14Rik, Ift43, Chac2, Dmap1, 2010320M18Rik, Cxcl3, Pierce2, Kbtbd7, H2-DMb2, Pdpn, Col3a1, Ubtd2, Trgv3, AI426330, Zfp119a, Ptges3l, 4833447P13Rik, Npdc1, Apoe, Zfp870, D230019N24Rik, Slc17a6, E430022K19Rik, Tmem191,
Camk2n2, Nudt11, Zfp982, C1qa, 2210418O10Rik, Ptprv, Cdh17, AA388235, Jmjd7, 4921525O09Rik, D2Ertd173e, Ovol2, H2bc23, Soat2, Kctd17, Gm19345, Dpy19l3, Abcc4, Clec7a, Morn4, Tnfrsf22, Trav13-5, 2310068C19Rik, Zfp846, Suox,
Khdc1a, Pard6b, Zfp74, Atg10, Ccr8, Cd200r1, Zfp85, Clec4a3, Lrrcc1, Gm19929, Zscan21, Fcgr4, 2810408I11Rik, Hemgn, Ccdc40, Zkscan5, Tbc1d4, Krt10, Mul1, Aif1, Dnajc12, Gna15, Trim46, Cd200r4, E230008J23Rik,
Vav3, A930035D04Rik, Tnfrsf13b, Tnni3, Ptpn3, Fkbpl, Stk32c, AI043046, 9530082P21Rik, Arxes2, Inpp5a, Nudt10, Syde2, Zcchc18, Acbd7, Tmem14a, P2ry6, Fam178b, AV099323, LOC100502705, A930006K02Rik, Prss16, 2810410D24RIK, Depdc7, Smim48,
Pla2g7, Slc6a13, Mcpt8, Hdc, Ugt1a10, Srsf12, H4c11, BC028528, Gzmm, Unc5cl, Igf2bp2, Ctxn1, Sult2b1, G6pdx, Serpinb1a, Bco1, Klrb1b, Lipo1, 2310034G01Rik, Wdr25, Cables1, E2f7, Ndrg2, Gm20204, Lratd1,
Sh3yl1, Adh4, Slc16a13, Klra5, Coa7, Endou, Enpp4, Defa3, H2-Oa, Dnase1l3, Zfyve16, Susd1, Ppfibp2, Mtnap1, Tmprss6, Pira1, Chrne, Gm9856, Gm17586, AA407881, Glrx, Cradd, Prr5l, Dnajb13, D1Ertd646e,
Avpi1, Rnd1, Spo11, Mest, Ccr2, Dkkl1, 1700012D01Rik, Cd86, Tspan6, Znfx1, Klrb1a, Gnat2, Cox7a1, Tsc22d1, Slamf8, Lysmd1, Zscan22, Zfp1006, Cxcl9, Mamdc2, C77805, Coa4, LOC100505274, Nyap1, Higd1c,
Selenom, Rbm3os, Tubb2a-ps2, 2210402A03Rik, Zfp524, GM19614, 6430500C12Rik, D230038C21, Zfp141, Tnnt1, Csrp1, AI449595, Cpm, Lipt1, Gng3, Eid2, Ralgapa2, Zfp428, Gm20735, Gng11, Angptl4, Stard10, Cd24a, LOC553089, Tasl2,
Ctse, Ebi3, Ccl8, Saa3, Bst1, Gm14288, C80425, BB557941, Ggcx, Nlrx1, Cmpk2, Clec10a, Fbxo17, Il33, D630033A02Rik, Fbxo32, Klra2, C3, Cyp4v3, Gm19313, Ttc16, Ube2l6, Clec4n, BC065403, Trpm4,
Slc6a12, Gm527, 0610009L18Rik, Zfp784, Alg6, Gm15706, Zfp959, Myl10, Gm9779, Zfp935, Abtb1, Septin4, Zan, C77626, Ppp1r3g, Cpa3, Klrg1, Mob2, Rhod, Stx19, Setd4, AW046457, Ppp2r3a, Polr3gl, Igsf6,
Rbbp9, St7, Klra17

Down-regulated or lower (322):
1200016E24RIK, 1600022D10Rik, 1700003G18Rik, 1700003I16Rik, 1700010N08Rik, 1700019M22Rik, 1700025K04Rik, 1700040G22Rik, 1700049E17Rik2, 1700066C05Rik, 1700066D14Rik, 1700091H14Rik, 2600014E21Rik, 2610312I10Rik, 2610317O13Rik, 2700008E08Rik, 2700078F05Rik, 2700079J08Rik, 2810037O22Rik, 2900092N22Rik, 3010001F23Rik, 3110009F21Rik, 3110037L02Rik, 4633402D09Rik, 4921508M14Rik,
4921522P10Rik, 4922502B01Rik, 4930413F20Rik, 4930422I22Rik, 4930549O18Rik, 4930556A12Rik, 4930563E18Rik, 4930573O21Rik, 4933405D12Rik, 4933433M23Rik, 4933434C23Rik, 4933438K21Rik, 5031426D15Rik, 5033404E19Rik, 5330431K02Rik, 5330439K02Rik, 5730407I07Rik, 5730419F03Rik, 5730510P18Rik, 5830405M20Rik, 5830432F11Rik, 5830477G23Rik, 5930427L02Rik, 6030407O03Rik, 6430598H11Rik,
9130414P19Rik, 9330159M07Rik, 9430053O09Rik, 9430081I23Rik, 9530034D02Rik, 9530057J20Rik, A230056J06Rik, A630039O03Rik, A730035I17Rik, A730062M13Rik, A930012N16Rik, AA407107, AA517858, AA763521, Adamts19, Adamtsl2, AI593442, Aknad1, AL023051, Ankub1, Ano4, Apol11b, AU014876, AU015247, AU021889,
AU022229, AU022297, AU022332, AY036118, AY702103, B130021B11Rik, B430319H21Rik, B830004H01Rik, Barhl2, BC001981, BC040756, Bhmt, Btbd35f5, C030014A21Rik, C530045E16Rik, C6, C76472, C77058, C77068, C77583, C77815, C77905, C78148, C78760, C79017,
C79240, C79246, C79685, C79743, C80060, C80068, C80143, C80171, C85163, C86400, C87414, Ca3, Capza1b, Catspere2, Ccdc169, Ccl3, Cd226, Celf5, Cfap161, Cfhr3, Chit1, Chst1, Clec2g, CML3, Cox7b2,
Cplx3, Cstdc1, Cyct, Cylc1, Cyp26a1, Cyp2c65, Cyp3a16, D10Ertd43e, D12Ertd247e, D130043K22Rik, D13Ertd476e, D15Ertd154e, D15Ertd50e, D330005C11Rik, D3Ertd162e, D3Ertd547e, D530014G21Rik, D7Ertd495e, D7Ertd59e, D8Ertd28e, D8Ertd620e, D8Ertd67e, Dmrta1, Drgx, Duxf3,
Dzank1, E330037M01Rik, Egr2, Eif1ad6, Epgn, Eppk1, Erich6, F630007L15Rik, Fam216b, Fat3, Fbn2, Fbxo43, Fbxw14, Fcsk, Fgf18, Fos, Foxq1, G730007D18Rik, Gabrb1, Gap43, Gbe1, GM10047, Gm10335, Gm10375, Gm10409,
Gm10482, Gm10700, Gm10791, GM11237, Gm11783, Gm13238, Gm13262, Gm14632, Gm1549, Gm15527, Gm16405, Gm17733, Gm19600, Gm1971, Gm19966, GM20213, Gm20555, Gm2087, Gm2192, Gm38403, Gm4354, Gm4632, Gm6556, Gm7582, GM7844,
Grem1, Grik1, Grm5, Gzma, Gzmb, Hao1, Hey1, Hey2, Hoxa3, Hoxc13, Hoxc8, Hoxd10, Hoxd3os1, Hoxd9, Hspa1b, Hspb1, Ifng, Il10, Ins1, Isl1, Jchain, Jhy, Kctd16, Kiss1r, Krtap6-2,
Lad1, Lmo3, LOC100503923, LOC102633825, LOC552911, Lrrc37, Magea5, Map2k3os, Marchf11, Mfhas1, Mir205, Misp, Mkx, Mup10, Mup7, Myrfl, Nanog, Nckap5, Nemp1, Nhlh2, Nkapl, Nlrp14, Nudt12os, Or13c7b, Or1e36-ps1,
Or5d18, P2ry1, Pakap, Pam, Pate6, Pax1, Pgbd1, Pipox, Polq, Ppp1r2-ps7, Pramel26, Pramel38, Prl2c2, Prol1, Prp2, Ptcra, Rai2, Rasl2-9, Redrum, Rex2, Rnf182, Robo1, Rpl31-ps1, Rpl32, Rplp2,
Rtp3, Ryr2, Saxo1, Scart2, Semp2l2b, Slc12a3, Slc22a16, Slc22a29, Slc26a10, Sat2, Slc5a4a, Slc7a9, Smco2, Snord116, Sowaha, Speer4a2, Speer4b, Srrm4os, Svs3a, Terb2, Tex55, Tfap2c, Timd7-ps, Tmsb4x, Trank1,
Trp53tg5, Tsga13, Ugt2b36, Ugt2b37, Veph1, Vmn1r14, Vmn1r51, Vmn2r1, Vmn2r26, Vmn2r49, Vmn2r84, Vwc2l, W91776, Wnt5a, Xcl1, Zfhx3, Zfp352, Zfp600, Zfp640, Zglp1, Zic2, Zscan4a

Gene set: Egr2 KD mouse GSE53388 sample 2344
Study: GSE53388
